Gene list: Cytarabine_NCI-H2347
Species: Homo sapiens
Database: Harmonizome dataset Tahoe Therapeutics Tahoe 100M Perturbation Atlas
Description: Cytarabine perturbation in NCI-H2347 cell line (Tahoe Therapeutics)
Set type: drug perturbation
Association: gene-drug perturbation associations by differential expression of gene following drug perturbation
Measurement: gene expression by RNA-seq

Increased expression (100):
- NAMPT (nicotinamide phosphoribosyltransferase)
- NPM1 (nucleophosmin 1)
- LAMB3 (laminin subunit beta 3)
- ITGA2 (integrin subunit alpha 2)
- HIF1A (hypoxia inducible factor 1 subunit alpha)
- SQSTM1 (sequestosome 1)
- RPS6 (ribosomal protein S6)
- HSP90AB1 (heat shock protein 90 alpha family class B member 1)
- UBA6 (ubiquitin like modifier activating enzyme 6)
- LAMC2 (laminin subunit gamma 2)
- NCKAP1 (NCK associated protein 1)
- BZW1 (basic leucine zipper and W2 domains 1)
- SET (SET nuclear proto-oncogene)
- DCBLD2 (discoidin, CUB and LCCL domain containing 2)
- BHLHE40 (basic helix-loop-helix family member e40)
- NUCKS1 (nuclear casein kinase and cyclin dependent kinase substrate 1)
- GARS1 (glycyl-tRNA synthetase 1)
- PTP4A2 (protein tyrosine phosphatase 4A2)
- CALM2 (calmodulin 2)
- HSP90AA1 (heat shock protein 90 alpha family class A member 1)
- PDIA6 (protein disulfide isomerase family A member 6)
- RPS12 (ribosomal protein S12)
- SPTBN1 (spectrin beta, non-erythrocytic 1)
- DSPP (dentin sialophosphoprotein)
- B4GALT5 (beta-1,4-galactosyltransferase 5)
- RPS2 (ribosomal protein S2)
- ASPH (aspartate beta-hydroxylase)
- ATP1B1 (ATPase Na+/K+ transporting subunit beta 1)
- PEG10 (paternally expressed 10)
- CCND1 (cyclin D1)
- PGK1 (phosphoglycerate kinase 1)
- RACK1 (receptor for activated C kinase 1)
- FXR1 (FMR1 autosomal homolog 1)
- ZNF292 (zinc finger protein 292)
- DNAJC5 (DnaJ heat shock protein family (Hsp40) member C5)
- YWHAZ (tyrosine 3-monooxygenase/tryptophan 5-monooxygenase activation protein zeta)
- EREG (epiregulin)
- NAP1L1 (nucleosome assembly protein 1 like 1)
- TOP2A (DNA topoisomerase II alpha)
- YWHAE (tyrosine 3-monooxygenase/tryptophan 5-monooxygenase activation protein epsilon)
- LPP (LIM domain containing preferred translocation partner in lipoma)
- HSPD1 (heat shock protein family D (Hsp60) member 1)
- RPS3 (ribosomal protein S3)
- SLMAP (sarcolemma associated protein)
- MATR3 (matrin 3)
- MIER1 (MIER1 transcriptional regulator)
- ANXA1 (annexin A1)
- TBL1XR1 (TBL1X/Y related 1)
- KPNA1 (karyopherin subunit alpha 1)
- SACK1A (scaffolding CK1 anchoring protein A)
- RPS8 (ribosomal protein S8)
- NUP58 (nucleoporin 58)
- NFKB1 (nuclear factor kappa B subunit 1)
- RAD23B (RAD23 nucleotide excision repair protein B)
- TRIO (trio Rho guanine nucleotide exchange factor)
- DHX15 (DEAH-box helicase 15)
- MAP4K5 (mitogen-activated protein kinase kinase kinase kinase 5)
- RSRC2 (arginine and serine rich coiled-coil 2)
- YME1L1 (YME1 like 1 ATPase)
- FAM13A (family with sequence similarity 13 member A)
- CXCL3 (C-X-C motif chemokine ligand 3)
- SMG7 (SMG7 nonsense mediated mRNA decay factor)
- MSMO1 (methylsterol monooxygenase 1)
- ELF3 (E74 like ETS transcription factor 3)
- TIAL1 (TIA1 cytotoxic granule associated RNA binding protein like 1)
- PTGES3 (prostaglandin E synthase 3)
- CTNNB1 (catenin beta 1)
- MKI67 (marker of proliferation Ki-67)
- ARRDC3 (arrestin domain containing 3)
- BIRC3 (baculoviral IAP repeat containing 3)
- IRF6 (interferon regulatory factor 6)
- RPL26 (ribosomal protein L26)
- TM9SF2 (transmembrane 9 superfamily member 2)
- PRKDC (protein kinase, DNA-activated, catalytic subunit)
- SCEL (sciellin)
- STAG2 (STAG2 cohesin complex component)
- DHX9 (DExH-box helicase 9)
- RPS17 (ribosomal protein S17)
- CAPN2 (calpain 2)
- PTTG1IP (PTTG1 interacting protein)
- CBX3 (chromobox 3)
- LDHB (lactate dehydrogenase B)
- RPL17-C18orf32 (RPL17-C18orf32 readthrough)
- ITGAV (integrin subunit alpha V)
- WDR36 (WD repeat domain 36)
- PA2G4 (proliferation-associated 2G4)
- EEF2 (eukaryotic translation elongation factor 2)
- OGA (O-GlcNAcase)
- HNRNPK (heterogeneous nuclear ribonucleoprotein K)
- FHIT (fragile histidine triad diadenosine triphosphatase)
- WDR43 (WD repeat domain 43)
- NFE2L1 (NFE2 like bZIP transcription factor 1)
- SERINC1 (serine incorporator 1)
- CLIP4 (CAP-Gly domain containing linker protein family member 4)
- CCT5 (chaperonin containing TCP1 subunit 5)
- RPL7 (ribosomal protein L7)
- CTNNA1 (catenin alpha 1)
- TNIP1 (TNFAIP3 interacting protein 1)
- KIF5B (kinesin family member 5B)
- PSMD14 (proteasome 26S subunit, non-ATPase 14)

Decreased expression (100):
- GAPDH (glyceraldehyde-3-phosphate dehydrogenase)
- FTL (ferritin light chain)
- TMSB10 (thymosin beta 10)
- NDRG1 (N-myc downstream regulated 1)
- SAMD4A (sterile alpha motif domain containing 4A)
- POTEF (POTE ankyrin domain family member F)
- ZSWIM6 (zinc finger SWIM-type containing 6)
- IGFBP3 (insulin like growth factor binding protein 3)
- TSC22D2 (TSC22 domain family member 2)
- LOC112694756 (uncharaterized LOC112694756)
- LIMCH1 (LIM and calponin homology domains 1)
- FTH1 (ferritin heavy chain 1)
- EXT1 (exostosin glycosyltransferase 1)
- HSPA5 (heat shock protein family A (Hsp70) member 5)
- LDHA (lactate dehydrogenase A)
- LMO7 (LIM domain 7)
- EFNA5 (ephrin A5)
- ZFP36L1 (ZFP36 like 1 zinc finger CCCH-type)
- GPRC5A (G protein-coupled receptor class C group 5 member A)
- BRD2 (bromodomain containing 2)
- HLA-A (major histocompatibility complex, class I, A)
- HSP90B1 (heat shock protein 90 beta family member 1)
- PABPC1 (poly(A) binding protein cytoplasmic 1)
- SMURF1 (SMAD specific E3 ubiquitin protein ligase 1)
- RPLP1 (ribosomal protein lateral stalk subunit P1)
- KDM5B (lysine demethylase 5B)
- ENO2 (enolase 2)
- TMEM263 (transmembrane protein 263)
- TAPBP (TAP binding protein)
- FNIP1 (folliculin interacting protein 1)
- RAB7A (RAB7A, member RAS oncogene family)
- FAM3C (FAM3 metabolism regulating signaling molecule C)
- VEGFA (vascular endothelial growth factor A)
- PCBP2 (poly(rC) binding protein 2)
- IFI27 (interferon alpha inducible protein 27)
- HLA-B (major histocompatibility complex, class I, B)
- ARF4 (ARF GTPase 4)
- MYO1E (myosin IE)
- QSOX1 (quiescin sulfhydryl oxidase 1)
- ARIH1 (ariadne RBR E3 ubiquitin protein ligase 1)
- WASF2 (WASP family member 2)
- RALGPS2 (Ral GEF with PH domain and SH3 binding motif 2)
- ASH1L (ASH1 like histone lysine methyltransferase)
- ALCAM (activated leukocyte cell adhesion molecule)
- HDLBP (high density lipoprotein binding protein)
- MCL1 (MCL1 apoptosis regulator, BCL2 family member)
- EGR1 (early growth response 1)
- RPS19 (ribosomal protein S19)
- ABL2 (ABL proto-oncogene 2, non-receptor tyrosine kinase)
- GBE1 (1,4-alpha-glucan branching enzyme 1)
- POLR2A (RNA polymerase II subunit A)
- MICAL3 (microtubule associated monooxygenase, calponin and LIM domain containing 3)
- KDM2A (lysine demethylase 2A)
- SDC4 (syndecan 4)
- GOLGB1 (golgin B1)
- TMEM165 (transmembrane protein 165)
- IFI6 (interferon alpha inducible protein 6)
- MCU (mitochondrial calcium uniporter)
- MT2A (metallothionein 2A)
- TUBB4B (tubulin beta 4B class IVb)
- RCOR1 (REST corepressor 1)
- RPL35A (ribosomal protein L35a)
- TIMP2 (TIMP metallopeptidase inhibitor 2)
- PPDPF (pancreatic progenitor cell differentiation and proliferation factor)
- SOX4 (SRY-box transcription factor 4)
- BLZF1 (basic leucine zipper nuclear factor 1)
- TXNIP (thioredoxin interacting protein)
- ATP5F1B (ATP synthase F1 subunit beta)
- COPA (coat protein complex I subunit alpha)
- TJP1 (tight junction protein 1)
- SLC38A1 (solute carrier family 38 member 1)
- CDCP1 (CUB domain containing protein 1)
- CLDN4 (claudin 4)
- APLP2 (amyloid beta precursor like protein 2)
- LMNA (lamin A/C)
- ARID4B (AT-rich interaction domain 4B)
- KLHL24 (kelch like family member 24)
- UGDH (UDP-glucose 6-dehydrogenase)
- SH3RF1 (SH3 domain containing ring finger 1)
- IFITM1 (interferon induced transmembrane protein 1)
- SLC2A1 (solute carrier family 2 member 1)
- CD55 (CD55 molecule (Cromer blood group))
- RAB11FIP1 (RAB11 family interacting protein 1)
- PPP1R13B (protein phosphatase 1 regulatory subunit 13B)
- COPB2 (coat protein complex I subunit beta 2)
- PKM (pyruvate kinase M1/2)
- PTK2 (protein tyrosine kinase 2)
- PALLD (palladin, cytoskeletal associated protein)
- IGF2BP2 (insulin like growth factor 2 mRNA binding protein 2)
- OCLN (occludin)
- F11R (F11 receptor)
- HNRNPH1 (heterogeneous nuclear ribonucleoprotein H1)
- ATOSA (atos homolog A)
- TPM4 (tropomyosin 4)
- AKAP13 (A-kinase anchoring protein 13)
- AGO2 (argonaute RISC catalytic component 2)
- VMP1 (vacuole membrane protein 1)
- DLG1 (discs large MAGUK scaffold protein 1)
- AFF4 (ALF transcription elongation factor 4)
- GFPT1 (glutamine--fructose-6-phosphate transaminase 1)
